Organism: Mus musculus
Source: Enrichr library HDSigDB Mouse 2021
Set type: gene signatures collected for Huntington's disease research
Resource: https://www.hdinhd.org/

Genes (613):
Bhmt1b, Arhgef6, Fzd10, Spns2, Csmd1, Fbn2, Zfpm2, Tnfrsf9, Chrnb4, Mpzl3, Cd82, Smtnl2, Gipr, Pdlim3, Brinp2, Fgf14, Slc9a7, Gck, Stc1, Hic1, Pdia3, Tnfrsf18, Kctd16, Col6a2, Ptx3,
P2ry14, S100a11, Ap2a1, Epb41l4b, Serpinf1, Rps6ka6, Scn7a, Sox1, Tmem190, Prr7, Osbp2, Epha4, Dusp1, Tmod1, Pdlim1, Pdpn, Fgfr3, Cadps, Pthlh, Syne2, Htra3, Olfm3, Calcr, Dusp26, Gpr160,
Tox3, Acvrl1, Nanos1, Trim55, Cthrc1, Aatk, Slc2a12, Angptl1, Cacng7, Mapk13, Ankrd37, Sgk1, Lrtm2, H2aj, Mtmr11, Fibcd1, Cfap77, Unc5d, Syne3, Gpc3, Glis1, Ryr2, Nr2f1, Btbd17, Serpinb9h,
Fam50b, Ier5, Osmr, Plppr2, Ptprz1, Reln, Comt, Zfp28, Dnaja4, Npnt, Lrrtm4, Foxs1, Syt4, Ddc, Nat8l, Wfdc1, P2ry1, Sulf2, Pcsk1, Rassf2, Gria3, Atp1b2, Rgs8, Marveld2, Gata6,
Prune2, Gfra2, Ptprb, Ndst3, Emilin3, Ttc29, Afap1l2, Aff3, Plvap, Sned1, Rab7b, Mkrn3, Slc5a12, Otx1, Bscl2, Col4a6, Ptp4a3, Sema6d, Nid2, Copz2, Map7d2, Vgll3, Grin3a, Lrrtm2, Nr2f2,
Sp8, Rlbp1, Nqo2, Adamts6, Cntn3, Pex5l, Tshz2, Cntnap2, Ptgds, Slit3, Cfap91, Dkk4, Robo2, Unc5a, Tm4sf1, Dach1, Fyb2, Klf5, Fer1l4, Thbs4, Crppa, Pnma3, Unc13a, Rgs9, Sptbn5,
Hapln1, Tspan11, Zap70, Zmat4, Oaf, F10, Ccdc152, Cckbr, Hsd17b2, Diras1, Sema3a, Gpr18, Arhgap24, Prss33, Cnn1, Gipc3, Bace2, Inava, Ifitm1, Sox5, Pipox, Cytl1, Grik2, Crhbp, Stim2,
Tbx3, Emx2, Slc16a3, Kcng1, Cntn5, Gabrb3, Dusp10, Col5a2, C5ar1, Ldlrad4, Kif26a, Ednra, Zfp42, Atp1a3, Habp2, Smoc1, Steap3, Tnc, Ripk4, Mmp7, Eef1a2, Hdac9, C7, Nuak1, Ank3,
Tgm2, Gbp2b, Gabrg3, Nfia, Ccser1, Gcnt2, Ror2, Cdh3, Prrx1, Pik3cg, Fmn1, Moxd1, Ppp1r1a, Slitrk5, Rmi2, Spock1, Ccn1, Nrg3, Cdca7, Thbs2, Ifitm2, Col14a1, Asic4, Iqcn, Hspa4l,
Cdc42bpg, Il7r, Bex1, Pamr1, Phyhipl, Sigirr, Cpt1b, Plaur, Vat1l, Lrrtm3, Fbln2, Specc1, Ywhaz, Ass1, Itm2c, Spon2, Tfpi, Galnt6, Stum, Htt, Lamp5, Adgrl4, Kcnmb2, Begain, Tmem132d,
Nrp2, Itga11, Sv2c, Cnih2, Gch1, Lynx1, Stac, Klhl4, Nefl, Gabra5, Hs3st2, Fat3, Rnf212, Tff1, Tagln, F12, F13a1, Col25a1, Rcn3, Chst1, Aldh1a3, Synpr, Shisa2, Pik3ap1, Prps1,
Dkk1, Cd36, Prkch, Slitrk6, Syt7, Egr3, Hpcal4, Plxna2, Mybphl, Lingo1, Lum, Ptprj, Birc7, Kcnh1, Mchr1, Cacna2d4, Apba1, Col1a2, Anxa1, Prdm16, Card6, Fn1, Rasgef1a, Nebl, Mcm10,
Tlr4, Slc4a8, Hspa1a, Pcdh8, Hs6st2, Pygm, Ptn, Junb, Arrdc4, Adamtsl2, Col13a1, Hspa2, Nrg1, Lhx1, Cdh7, Acta2, Lamp3, Nptx1, Ina, Srpx2, Ak4, Slc17a9, Tmem163, Tent5a, Pigbos1,
St3gal1, Ntrk3, Eps8l2, Sorcs1, Hr, Igf2, Gpr19, Neil2, Cnr1, Sox8, Pcdha8, Col12a1, Rgs20, Ccne1, Sbspon, Cmya5, Tmcc3, Wnk4, Il18r1, Pcdh17, Il1r1, Pde1b, Guca1a, Slc7a4, Gsg1l,
Cemip, Ppp2r2b, Epha7, Shmt1, Fam20a, Nts, Atp1b1, Slc30a8, B3galt5, Pou3f1, Nxph2, Cxcr4, Jag2, Nt5e, Ckb, Angpt2, Fap, Pcdha9, Ccdc3, Bcam, Pou2f2, Cbln2, Baalc, Grpr, Gas6,
Ephb1, Lox, Inafm1, Ccl2, Nkain2, Rapgef5, C1ql1, Col1a1, Antxr1, Eya4, Dapl1, Mylk, L1cam, Rpp25, Vsnl1, Hecw1, Crip1, Thbd, Emilin2, Tafa2, Mab21l1, Rarres2, Cmklr1, Cd68, Iglon5,
Klhl14, Ifit3, St6galnac5, Fibin, Gpr153, Col3a1, Pcdh15, Ddr2, B3galnt1, Cpne7, Grtp1, Dtl, Nid1, Nos2, Col4a3, Vegfa, Gchfr, Slc7a7, Col8a1, C1qtnf7, Egln3, Tspo, Nckap5, Mfap4, Rnf144b,
H2ac19, Id4, Fabp4, Pcdhgb4, Klf9, Pax5, Adam12, Tmem160, Otx2, Kcnh2, Cplx2, Sertad4, Ttyh2, Col5a3, Sytl1, Tnfrsf11b, Foxf1, Stard10, Cdcp1, Shfl, Nsg1, Cpne4, Rhoh, Irak1, Disp1,
Olfm2, Ank1, Prrt4, Slc6a9, Cacna1h, Tmem150c, Itga4, Nme3, Acot1, Ryr3, Vcan, Dmtn, Ptger4, Stmn2, Sgcd, Atp8a2, Faim2, Chrna3, Runx1t1, Psmb8, Crybg1, Trh, Enox1, Lpl, Gria1,
Kcnip1, Kctd12, Unc80, Cdh8, Adgra2, Ptprn, Liph, Gnaz, Rtn4rl1, Shc4, Ccdc85a, Irf4, Dmrta1, Dpysl3, G0s2, Lef1, Iqsec3, Cilp2, Mapk11, Nlgn3, Dlgap1, Psd, Tmem132c, Calb1, Msx2,
Zmat3, B3gat1, Vmo1, Tmed10, Hspa1b, Gpr83, Cspg4, Emid1, Clec18a, Rcsd1, Epcam, Bst2, B4galnt1, Spata18, Fam181b, Niban1, Kremen2, Rnf128, Dmrt3, Nos1, Orc1, Lmo1, Slc8a3, Emx2os, Cdh11,
Zdhhc23, Inpp5d, Lgr5, Pde1c, Plxna4, Reep1, Pgm5, Wfikkn1, Dnajc5b, Pcdha6, Reps2, F2rl2, Kctd20, Smim11, Pde4a, Pcdh10, Socs2, Ifitm10, Pgam2, Arhgdib, Tnni1, Cend1, A4galt, Crym, St6gal2,
Olfml2b, Ehhadh, Plcl2, Ankrd1, Hhipl1, Dact1, Cdkn2b, Angptl7, Pcdhga10, Runx3, Cacna2d1, Sdc2, Angptl4, Serinc3, Ptchd4, Amigo2, Septin5, Efemp1, Retreg1, Sat1, Pmel, Adgrg1, Clic6, Frrs1l, Oca2,
Ttyh1, Rgs16, Tmem132b, Gpr87, Egfl7, Sulf1, Rcan2, Tnfsf10, Neto1, Mybpc2, Plekha6, Tnfrsf10b, Slc6a17, Lamc2, Crh, Shisa9, Eepd1, Prim1, Spock2, Th, Erp27, Postn, Pnmt, Nppc, Pde1a,
Mlph, Prkg1, Frem2, Dclk1, Inhbb, Tnfaip2, Lgi1, Cdkn2a, Tinagl1, Col4a4, Adgrf4, H3c2, Sod3

Gene list: Genes Changed In NPCs After HTT Knock Down GSE118088
Study: GSE118088
